# RNF149

Organism: Homo sapiens
Source: CM4AI KOLF21J CRISPRi Gene Perturbation Atlas, Harmonizome

Up-regulated genes (300):
ABCB11, ABCG1, ABCG5, ABR, ACSBG2, ACTL6B, ADAM7, ADH1B, AGAP2, AIFM3, ALAS2, ALDH8A1, ALG9, ANAPC1, ANKRD53, APOA1, ARHGAP40, ARHGDIB, ARHGDIG, ARMCX5-GPRASP2, ASCL2, ATP2B3, AVPR1B, BARX1, BGN,
BHLHA15, BTN3A2, C17orf113, C1QL4, C22orf31, C2CD2L, C3orf80, C8orf74, CA9, CACNA1F, CACNG1, CAPNS2, CASQ2, CCDC27, CCIN, CD160, CD1C, CD34, CD38, CERS3, CFAP53, CFAP90, CHD5, CHMP7, CHRNB2,
CHST5, CKM, CLCNKB, CLEC14A, CLEC4G, CLEC6A, CMAS, CNDP1, CNGB1, COL15A1, COL26A1, CPLANE1, CREB3L3, CRYGB, CRYGN, CTAGE9, CXCL16, CYP4Z1, DAND5, DBNDD2, DGAT2L6, DMRT1, DNAH1, DPEP2, DUSP29,
EEF2K, ELAVL4, ELF3, EML4, EMP1, EMX2, EPHB6, ETV7, EVPL, F7, FAIM2, FAM167B, FAM209A, FAM229B, FAM86B2, FHOD1, FOSB, FOXE3, FRK, FYB1, GAL3ST2, GALNT10, GALP, GBX2, GDNF,
GDPD4, GFI1, GIMAP4, GJA5, GJB5, GJC2, GOLGA6B, GOLGA6C, GPC2, GRAP2, GRK3, GSTT4, GTF3C3, H4C1, HEPHL1, HES3, HGD, HIGD1B, HNRNPL, HS6ST2, HSF5, HTD2, IBSP, ICAM2, IL1B,
IL31RA, INHA, ISX, ITGAM, ITIH2, KCNE1, KIF1C, KLHDC7B, KLLN, LAMA4, LCN10, LDB3, LDHAL6A, LONP1, LRRC24, LRRC56, LRRC72, LYPD5, MAGED4, MAP1LC3C, MAP3K7CL, MBLAC1, MCF2L2, MFN1, MGAT1,
MID2, MIP, MMP26, MOXD1, MPIG6B, MRO, MRPL3, MS4A6E, MSANTD1, MST1, MT1M, MYF6, MYH1, NANOGP8, NAP1L3, NARS2, NCMAP, NEK4, NKAPD1, NOX3, NPC1L1, NR2C2, NTM, NTN5, NXNL1,
OAS3, OAZ3, ODF1, OR2A1, OR2AJ1, OR2F1, OR52H1, OR7C1, OR9Q1, OTOF, OTOR, OTP, OXGR1, PANX2, PAQR6, PARP15, PAXBP1, PCDHA9, PCDHB14, PCDHGA2, PGLYRP2, PIRT, PITPNC1, PLEKHG7, PLVAP,
PLXNB3, PNOC, POU3F3, PPP1R3F, PRELP, PRKCA, PRRT4, PRSS36, PTGDR2, PTPN9, RAD21L1, RAD51AP2, RB1CC1, RBM47, RGS13, RHOXF2B, RNASEL, RND1, RNF222, RSPH10B2, RSPH6A, RTL10, RUFY4, SCG2, SCNN1D,
SCTR, SDK1, SGF29, SHANK3, SIDT1, SIRT2, SLC17A7, SLC22A11, SLC22A16, SLC22A9, SLC26A4, SLC2A14, SLC2A2, SLC32A1, SLC39A4, SLC6A18, SLC6A3, SLCO2B1, SLPI, SMCO3, SMIM45, SMKR1, SMPD1, SPHK1, SPINK13,
SPINT3, SPINT4, SPNS2, SPNS3, SPRING1, SRGN, STAC2, SULT1A3, SYNGAP1, SYT15B, TACR2, TACSTD2, TAFA3, TAS2R31, TAS2R43, TBX5, TEDC1, TFPI, THBD, TIGIT, TIMM8A, TNFSF4, TNS4, TPH2, TRIM10,
TRIM15, TRPA1, TRPV5, TRPV6, TUBA3D, TXNIP, U2AF2, UBE2QL1, UBE2U, UPB1, UPK1B, VCF2, VCPKMT, VIT, VPREB3, VSIG8, VWC2L, VXN, WFDC1, WFIKKN2, XPNPEP2, YJU2B, ZBED4, ZCWPW2, ZMAT3
